Organism: Homo sapiens
Source: Harmonizome dataset Tahoe Therapeutics Tahoe 100M Perturbation Atlas
Set type: drug perturbation
Association: gene-drug perturbation associations by differential expression of gene following drug perturbation
Measurement: gene expression by RNA-seq

Increased expression (100):
- ZFAND3 (zinc finger AN1-type containing 3)
- PM20D1 (peptidase M20 domain containing 1)
- NFAT5 (nuclear factor of activated T cells 5)
- RBM39 (RNA binding motif protein 39)
- CRIM1 (cysteine rich transmembrane BMP regulator 1)
- ANKRD11 (ankyrin repeat domain 11)
- RPS4Y1 (ribosomal protein S4 Y-linked 1)
- NPM1 (nucleophosmin 1)
- ARIH1 (ariadne RBR E3 ubiquitin protein ligase 1)
- PUM2 (pumilio RNA binding family member 2)
- UBR5 (ubiquitin protein ligase E3 component n-recognin 5)
- DSCAM (DS cell adhesion molecule)
- RICTOR (RPTOR independent companion of MTOR complex 2)
- WAC (WW domain containing adaptor with coiled-coil)
- HIVEP2 (HIVEP zinc finger 2)
- APP (amyloid beta precursor protein)
- LPP (LIM domain containing preferred translocation partner in lipoma)
- TPM3 (tropomyosin 3)
- TBC1D8 (TBC1 domain family member 8)
- UBASH3B (ubiquitin associated and SH3 domain containing B)
- HSP90AB1 (heat shock protein 90 alpha family class B member 1)
- CNOT1 (CCR4-NOT transcription complex subunit 1)
- SMOC1 (SPARC related modular calcium binding 1)
- NFE2L2 (NFE2 like bZIP transcription factor 2)
- COPA (coat protein complex I subunit alpha)
- MACF1 (microtubule actin crosslinking factor 1)
- CCNL1 (cyclin L1)
- EIF3A (eukaryotic translation initiation factor 3 subunit A)
- WDR43 (WD repeat domain 43)
- PUM1 (pumilio RNA binding family member 1)
- ZSWIM6 (zinc finger SWIM-type containing 6)
- NEDD4L (NEDD4 like E3 ubiquitin protein ligase)
- SFPQ (splicing factor proline and glutamine rich)
- SAMD4A (sterile alpha motif domain containing 4A)
- HNRNPA1 (heterogeneous nuclear ribonucleoprotein A1)
- HNRNPC (heterogeneous nuclear ribonucleoprotein C)
- MKLN1 (muskelin 1)
- PPP6R3 (protein phosphatase 6 regulatory subunit 3)
- ERBIN (erbb2 interacting protein)
- CYTH1 (cytohesin 1)
- TRIO (trio Rho guanine nucleotide exchange factor)
- NCKAP1 (NCK associated protein 1)
- PCBP2 (poly(rC) binding protein 2)
- GPRC5A (G protein-coupled receptor class C group 5 member A)
- PLOD2 (procollagen-lysine,2-oxoglutarate 5-dioxygenase 2)
- MYOF (myoferlin)
- CUL3 (cullin 3)
- TBL1XR1 (TBL1X/Y related 1)
- RUNX1 (RUNX family transcription factor 1)
- PDLIM5 (PDZ and LIM domain 5)
- ACTG1 (actin gamma 1)
- PTK2 (protein tyrosine kinase 2)
- RBM25 (RNA binding motif protein 25)
- EEF1A1 (eukaryotic translation elongation factor 1 alpha 1)
- PPP4R3A (protein phosphatase 4 regulatory subunit 3A)
- FMNL2 (formin like 2)
- HSP90B1 (heat shock protein 90 beta family member 1)
- RPS12 (ribosomal protein S12)
- PARD3 (par-3 family cell polarity regulator)
- MLLT10 (MLLT10 histone lysine methyltransferase DOT1L cofactor)
- HSPA8 (heat shock protein family A (Hsp70) member 8)
- PPP3CA (protein phosphatase 3 catalytic subunit alpha)
- DYRK1A (dual specificity tyrosine phosphorylation regulated kinase 1A)
- YTHDC1 (YTH N6-methyladenosine RNA binding protein C1)
- DNAJC5 (DnaJ heat shock protein family (Hsp40) member C5)
- MARCHF6 (membrane associated ring-CH-type finger 6)
- KCMF1 (potassium channel modulatory factor 1)
- ITCH (itchy E3 ubiquitin protein ligase)
- AKAP13 (A-kinase anchoring protein 13)
- PPP2R2A (protein phosphatase 2 regulatory subunit Balpha)
- KYNU (kynureninase)
- STRN3 (striatin 3)
- MAPK8 (mitogen-activated protein kinase 8)
- NR3C1 (nuclear receptor subfamily 3 group C member 1)
- PPP1R15A (protein phosphatase 1 regulatory subunit 15A)
- HSPA5 (heat shock protein family A (Hsp70) member 5)
- EIF4A2 (eukaryotic translation initiation factor 4A2)
- AGO2 (argonaute RISC catalytic component 2)
- AHNAK (AHNAK nucleoprotein)
- UBAP2L (ubiquitin associated protein 2 like)
- SENP6 (SUMO specific peptidase 6)
- USP37 (ubiquitin specific peptidase 37)
- RBM33 (RNA binding motif protein 33)
- GBE1 (1,4-alpha-glucan branching enzyme 1)
- SDC4 (syndecan 4)
- ZNF207 (zinc finger protein 207)
- SIPA1L1 (signal induced proliferation associated 1 like 1)
- NAMPT (nicotinamide phosphoribosyltransferase)
- FOXO3 (forkhead box O3)
- SIK3 (SIK family kinase 3)
- SPAG9 (sperm associated antigen 9)
- HNRNPH3 (heterogeneous nuclear ribonucleoprotein H3)
- HERC4 (HECT and RLD domain containing E3 ubiquitin protein ligase 4)
- ADAM17 (ADAM metallopeptidase domain 17)
- SREK1 (splicing regulatory glutamic acid and lysine rich protein 1)
- CCNY (cyclin Y)
- KDM3A (lysine demethylase 3A)
- BIRC6 (baculoviral IAP repeat containing 6)
- RCOR1 (REST corepressor 1)
- RAB10 (RAB10, member RAS oncogene family)

Decreased expression (100):
- GAPDH (glyceraldehyde-3-phosphate dehydrogenase)
- TMSB10 (thymosin beta 10)
- VIM (vimentin)
- FTL (ferritin light chain)
- MT2A (metallothionein 2A)
- IGF2 (insulin like growth factor 2)
- TFPI2 (tissue factor pathway inhibitor 2)
- ERO1A (endoplasmic reticulum oxidoreductase 1 alpha)
- HSP90AA1 (heat shock protein 90 alpha family class A member 1)
- ROBO2 (roundabout guidance receptor 2)
- EGR1 (early growth response 1)
- THSD4 (thrombospondin type 1 domain containing 4)
- GRAMD1B (GRAM domain containing 1B)
- FTH1 (ferritin heavy chain 1)
- TM4SF1 (transmembrane 4 L six family member 1)
- PKM (pyruvate kinase M1/2)
- PYGL (glycogen phosphorylase L)
- AKAP12 (A-kinase anchoring protein 12)
- S100A10 (S100 calcium binding protein A10)
- MCL1 (MCL1 apoptosis regulator, BCL2 family member)
- CALM1 (calmodulin 1)
- CXCL8 (C-X-C motif chemokine ligand 8)
- PFN1 (profilin 1)
- PDE4D (phosphodiesterase 4D)
- HMGA1 (high mobility group AT-hook 1)
- PTMA (prothymosin alpha)
- IGFBP4 (insulin like growth factor binding protein 4)
- COXFA4L3 (cytochrome c oxidase associated subunit FA4L3)
- IGFBP3 (insulin like growth factor binding protein 3)
- SERPINE2 (serpin family E member 2)
- TPM4 (tropomyosin 4)
- SRGN (serglycin)
- S100A6 (S100 calcium binding protein A6)
- STC1 (stanniocalcin 1)
- RPS21 (ribosomal protein S21)
- CALM2 (calmodulin 2)
- RAD51B (RAD51 paralog B)
- S100A11 (S100 calcium binding protein A11)
- YWHAB (tyrosine 3-monooxygenase/tryptophan 5-monooxygenase activation protein beta)
- IER3 (immediate early response 3)
- MAML3 (mastermind like transcriptional coactivator 3)
- TOP2A (DNA topoisomerase II alpha)
- TAGLN2 (transgelin 2)
- OSMR (oncostatin M receptor)
- ZMYND8 (zinc finger MYND-type containing 8)
- NUCKS1 (nuclear casein kinase and cyclin dependent kinase substrate 1)
- PRDX1 (peroxiredoxin 1)
- RPLP1 (ribosomal protein lateral stalk subunit P1)
- LGALS1 (galectin 1)
- ZBTB20 (zinc finger and BTB domain containing 20)
- RPL19 (ribosomal protein L19)
- ANGPTL4 (angiopoietin like 4)
- TUBB (tubulin beta class I)
- BABAM2 (BRISC and BRCA1 A complex member 2)
- RPL31 (ribosomal protein L31)
- NQO1 (NAD(P)H quinone dehydrogenase 1)
- ITGB1 (integrin subunit beta 1)
- MKI67 (marker of proliferation Ki-67)
- TPI1 (triosephosphate isomerase 1)
- FOS (Fos proto-oncogene, AP-1 transcription factor subunit)
- RPS24 (ribosomal protein S24)
- POTEF (POTE ankyrin domain family member F)
- SEMA3A (semaphorin 3A)
- EFNA5 (ephrin A5)
- MYL12A (myosin light chain 12A)
- RPS23 (ribosomal protein S23)
- RPS5 (ribosomal protein S5)
- PSMA7 (proteasome 20S subunit alpha 7)
- MYL12B (myosin light chain 12B)
- MAP1B (microtubule associated protein 1B)
- MARCKS (myristoylated alanine rich protein kinase C substrate)
- LDHA (lactate dehydrogenase A)
- CNRIP1 (cannabinoid receptor interacting protein 1)
- FGB (fibrinogen beta chain)
- RPL35A (ribosomal protein L35a)
- RPL23 (ribosomal protein L23)
- RPL8 (ribosomal protein L8)
- LMNA (lamin A/C)
- NNMT (nicotinamide N-methyltransferase)
- S100A9 (S100 calcium binding protein A9)
- SOX4 (SRY-box transcription factor 4)
- RPS19 (ribosomal protein S19)
- RPL36AL (ribosomal protein L36a like)
- ASTN2 (astrotactin 2)
- NEBL (nebulette)
- IMMP2L (inner mitochondrial membrane peptidase subunit 2)
- CAP1 (cyclase associated actin cytoskeleton regulatory protein 1)
- ARPC2 (actin related protein 2/3 complex subunit 2)
- CITED2 (Cbp/p300 interacting transactivator with ED-rich tail 2)
- ATP5F1B (ATP synthase F1 subunit beta)
- RPS15 (ribosomal protein S15)
- LAMB1 (laminin subunit beta 1)
- ENO1 (enolase 1)
- NDUFB3 (NADH:ubiquinone oxidoreductase subunit B3)
- RPL11 (ribosomal protein L11)
- IFITM2 (interferon induced transmembrane protein 2)
- TFPI (tissue factor pathway inhibitor)
- VDAC1 (voltage dependent anion channel 1)
- RPL32 (ribosomal protein L32)
- RPS11 (ribosomal protein S11)

Gene list: Tubulin inhibitor 6_NCI-H2030
Tubulin inhibitor 6 perturbation in NCI-H2030 cell line (Tahoe Therapeutics)
